Gene set: CPC006 HCC515 24H-cay10618-10.0
Species: Homo sapiens
Database: Enrichr library LINCS L1000 Chem Pert
Set type: genes differentially expressed after treatment with a drug or compound
Resource: https://clue.io/

Up-regulated or higher (16):
- ALOX5AP (arachidonate 5-lipoxygenase activating protein)
- APOE (apolipoprotein E)
- ARID1A (AT-rich interaction domain 1A)
- ARL2BP (ARF like GTPase 2 binding protein)
- CA4 (carbonic anhydrase 4)
- CFAP68 (cilia and flagella associated protein 68)
- DOCK6 (dedicator of cytokinesis 6)
- ENTREP3 (endosomal transmembrane epsin interactor 3)
- FRZB (frizzled related protein)
- HDAC6 (histone deacetylase 6)
- NRSN2 (neurensin 2)
- PWP1 (PWP1 homolog, endonuclein)
- RENBP (renin binding protein)
- RETREG2 (reticulophagy regulator family member 2)
- RRN3 (RNA polymerase I transcription factor RRN3)
- TRIM13 (tripartite motif containing 13)

Down-regulated or lower (13):
ADSL AKT1 CDKN2D DIPK2B GATA3 GPX7 KCNJ12 MVB12B MYO1F PRPF18 PSMD10 PUF60 TFAP2A
